Set: Irinotecan (hydrochloride)_A-172
Species: Homo sapiens
Database: Harmonizome dataset Tahoe Therapeutics Tahoe 100M Perturbation Atlas
Description: Irinotecan (hydrochloride) perturbation in A-172 cell line (Tahoe Therapeutics)
Set type: drug perturbation
Association: gene-drug perturbation associations by differential expression of gene following drug perturbation
Measurement: gene expression by RNA-seq

Increased expression (100):
SERPINE1, PODXL, KCNMA1, TMSB10, HLA-B, ITGA5, SQSTM1, EIF1, B2M, SRRM2, PGK1, LOXL2, GOLGA4, TRIO, BHLHE40, GARS1, HLA-A, ACTG1, ZMIZ1, SCD, FBN1, TTC3, NAV2, LOC112694756, SPARC,
AUTS2, MYH9, MSI2, YWHAG, GULP1, LMNA, CSTB, ANKRD11, FBXL7, FLNA, TAGLN2, C1D, TPT1, PRELID2, NHS, NCOR2, TNIP1, OGA, AKT3, SLC7A5, DIP2C, GOLGA2, TMSB4X, MBNL2, ZC3HAV1,
ARHGEF10, TNFRSF10B, P4HB, P4HA2, HLA-C, ADM, PDXK, RPL23, INSIG1, PLEC, PRRC2C, RPL35A, RPS6, HERC4, EIF4H, SERPINE2, SH3BP5, PTMA, SLC6A6, COL7A1, AGAP1, GPRC5A, SFTPA2, MDM2, SLC5A3,
SBF2, SEPTIN9, POLR2A, OPTN, COL6A2, DDR2, TNFAIP2, ANK2, GRB10, PIEZO1, TMED9, MPRIP, DPYSL3, CD109, RPS19, PDE4D, ITPR3, DENND1A, YWHAZ, GBE1, ANKRD10, STEAP3, AHNAK, SLC2A1, MATR3

Decreased expression (100):
DCBLD2, LOX, CD44, HSPA5, GAPDH, ERRFI1, PLAT, VIM, AKAP12, TFPI, PLOD2, COL3A1, SIPA1L3, RAI14, ITGA2, SAMD9, ASPH, COL5A2, CACNA2D3, EFNA5, FNDC3B, IFIT3, COL5A1, ADAMTS6, CDH13,
UBC, PHLDA1, CALM2, NDRG1, UAP1, S100A10, MYADM, OSMR, STC1, HDAC9, ZNF207, PARP14, LAMC1, RSAD2, IRF2BP2, PPFIBP1, CALM1, WWTR1, STAT1, ZNF217, COL8A1, RPS2, EXT1, MB21D2, SVIL,
RIGI, BRIP1, PTPN14, LRRTM4, IL6ST, GLIS3, ROCK2, HS3ST3A1, BMPR2, ABI3BP, CLTC, ACTR2, DKK1, SLC38A1, GNB1, CCND1, MX2, DGKG, IFI16, CYTH3, HSP90B1, SLFN5, INTS6, NAV1, SYTL3,
DDX60L, FLT1, IPO9, DCLK2, KCNQ5, ACER3, ARHGAP5, UBXN4, LHFPL6, MAPKAP1, SDC4, CANX, PBX3, NABP1, SPDL1, VMP1, TRPC1, DOCK5, BPTF, SERPINB6, EHBP1, SEPTIN7, SPATS2L, SP3, NT5E
